Gene list: CRCGN013_HEPG2_24H:N06
Species: Homo sapiens
Database: Harmonizome dataset Carcinogenome Chemical Perturbation Carcinogenicity Signatures
Description: chlorobenzene 1.24 um perturbation at 24 h in HEPG2 (Carcinogenome)
Set type: small molecule perturbation
Association: gene-small molecule perturbation associations by differential expression of gene following small molecule perturbation
Measurement: gene expression by L1000 assay

Increased expression (16):
PLS1 UBQLN2 RPP38 DHX29 CHN1 CHMP6 KCNK1 ATP11B NOSIP HLA-DRA SSBP2 VAV3 CUTC TCTA CYB561 CDK19

Decreased expression (31):
- CHMP4B (charged multivesicular body protein 4B)
- FAIM (Fas apoptotic inhibitory molecule)
- YME1L1 (YME1 like 1 ATPase)
- CCNB2 (cyclin B2)
- PPP2R5E (protein phosphatase 2 regulatory subunit B'epsilon)
- TLCD3A (TLC domain containing 3A)
- DNAJA3 (DnaJ heat shock protein family (Hsp40) member A3)
- NT5DC2 (5'-nucleotidase domain containing 2)
- ZNF586 (zinc finger protein 586)
- FASTKD5 (FASTK mitochondrial RNA regulator 5)
- TARBP1 (tRNA guanosine 2 -O-methyltransferase TARBP1)
- GDF15 (growth differentiation factor 15)
- MAP4K4 (mitogen-activated protein kinase kinase kinase kinase 4)
- CCDC86 (coiled-coil domain containing 86)
- GNAS (GNAS complex locus)
- SCAND1 (SCAN domain containing 1)
- CNDP2 (carnosine dipeptidase 2)
- RPS4Y1 (ribosomal protein S4 Y-linked 1)
- CD320 (CD320 molecule)
- MRPS2 (mitochondrial ribosomal protein S2)
- KDM3A (lysine demethylase 3A)
- ATP6V1D (ATPase H+ transporting V1 subunit D)
- IARS2 (isoleucyl-tRNA synthetase 2, mitochondrial)
- GTPBP8 (GTP binding protein 8)
- OXA1L (OXA1L mitochondrial inner membrane insertase)
- ADI1 (acireductone dioxygenase 1)
- EIF5 (eukaryotic translation initiation factor 5)
- WASHC4 (WASH complex subunit 4)
- RTRAF (RNA transcription, translation and transport factor)
- COG2 (component of oligomeric golgi complex 2)
- LSM5 (LSM5 homolog, U6 small nuclear RNA and mRNA degradation associated)
